Gene set: CRCGN008_HEPG2_24H:A21
Species: Homo sapiens
Database: Harmonizome dataset Carcinogenome Chemical Perturbation Carcinogenicity Signatures
Description: diethyltoluamide 9.9 um perturbation at 24 h in HEPG2 (Carcinogenome)
Set type: small molecule perturbation
Association: gene-small molecule perturbation associations by differential expression of gene following small molecule perturbation
Measurement: gene expression by L1000 assay

Increased expression (24):
- PRR15L (proline rich 15 like)
- MLLT11 (MLLT11 transcription factor 7 cofactor)
- CHMP6 (charged multivesicular body protein 6)
- P4HTM (prolyl 4-hydroxylase, transmembrane)
- RPL39L (ribosomal protein L39 like)
- CBR3 (carbonyl reductase 3)
- ARL4C (ARF like GTPase 4C)
- SSBP2 (single stranded DNA binding protein 2)
- KDM5A (lysine demethylase 5A)
- CLPX (caseinolytic mitochondrial matrix peptidase chaperone subunit X)
- EGF (epidermal growth factor)
- SNX7 (sorting nexin 7)
- GATA2 (GATA binding protein 2)
- ADAT1 (adenosine deaminase tRNA specific 1)
- NNT (nicotinamide nucleotide transhydrogenase)
- TBC1D31 (TBC1 domain family member 31)
- DCUN1D4 (defective in cullin neddylation 1 domain containing 4)
- LOC122526780 (uncharacterized LOC122526780)
- CYBRD1 (cytochrome b reductase 1)
- BEX4 (brain expressed X-linked 4)
- PLSCR3 (phospholipid scramblase 3)
- AXIN1 (axin 1)
- CYBC1 (cytochrome b-245 chaperone 1)
- CRY1 (cryptochrome circadian regulator 1)

Decreased expression (24):
ST6GALNAC2, TIMM9, TLCD3A, RFC2, LYPLA1, IARS2, MAPK13, FGFR4, NFIL3, SUPV3L1, WASHC4, ILK, DERA, ACAA1, CASP7, B3GNT4, DDX3Y, PARN, CCDC7, MRPL15, FXYD6-FXYD2, HNMT, TIMM8A, CRYZ
